Organism: Homo sapiens
Source: Enrichr library LINCS L1000 Chem Pert Consensus Sigs
Set type: genes differentially expressed after treatment with a drug or compound
Resource: https://maayanlab.cloud/sigcom-lincs/#/Download

Up-regulated or higher (246):
BCR, TSPAN7, AKR1A1, ADD3, PRMT5, CANT1, PLPP3, LY6D, FAR2, IFIT5, PADI2, HLTF, CALML3, ATXN1, ZNF185, IDE, ANGPT1, PDZRN3, CCNF, NTRK2, LCP2, MAGEA12, NEBL, SYNM, DKK1,
PROM1, SERP1, JPT1, MYBPC1, HERC5, PPP3CA, RHOBTB3, CDC45, MGP, TLR4, CD200, HSPA6, PTHLH, SRPRB, GLDC, FKBP14, SFN, ADAMTS5, PFKP, ID4, TREM1, TGFBR3, CDCA4, CDC42, DAD1,
TYRP1, MAMLD1, PFN2, CALML5, DNM1L, CREB3L2, AK4, ERAP2, MIA, RBMS1, SNAI2, HSD17B2, PDE4B, TSPYL5, WIF1, CAB39, KCNJ16, CAPRIN1, TIAM1, FGF13, LPIN1, FGF1, HOMER1, SPAG4, CDC42SE1,
TUG1, MELK, PLCB1, PDGFD, OXA1L, ETNPPL, IRX5, SMARCA2, TRIM29, NDN, NRGN, CCL18, S100A10, NDUFAF3, IL17RB, IFNG, TKTL1, S100P, ABCG2, ANP32E, KRT15, MAGEA6, PRDX1, WASF2, IFRD2,
SET, IL13RA2, ELF5, HHEX, OSR2, CAPN3, IFIT1, IGSF3, KLK10, FLI1, LRRC17, KIF20A, ZEB2, HEY1, SERPINB5, PPP1R11, GATM, SOBP, PREPL, EIF5, ROPN1B, NDP, SELE, PCDH9, DAZAP2,
IDH2, ARHGAP32, DOK5, HSPD1, FMO1, COL9A3, ALDH6A1, TP63, SHB, TTN, OGN, CALB1, ALDH1A2, CEACAM1, PCTP, DLK1, MEF2C, IMPDH2, HLF, NFIB, EFHD1, RAC2, MTREX, TACSTD2, SVIL,
MFAP3L, KRT14, GPM6B, SCRG1, PJA2, AGR2, GPRC5B, BBOX1, PGAM1, TCTN3, AKAP12, GMDS, CRYBG1, XPO7, SRSF1, POSTN, CLTB, CXCL12, AZGP1, PLS3, CDC20, FOXG1, DHRS9, TM4SF1, UBE2C,
PRKCA, KLK5, SOX9, PUF60, ICAM2, TCFL5, HSP90AA1, RPRD1A, HPRT1, DEFB1, CEP55, TCN1, FABP7, MAGEA3, FOXC1, PNKP, DHTKD1, PLP1, KLHDC8A, TCEAL2, BBX, GALNT3, COL11A1, DRC9, PRKD3,
NDRG1, SRPX, PTGER4, LTF, MAGEA1, PYGB, OLFML1, ABHD10, CPNE1, ALDH1A3, DLD, KRT5, GASK1B, MAPK13, GSTA4, POPDC3, ANK2, LMO4, TUBB, GABRP, GSTM3, CLDN8, SATB2, PRAME, CX3CR1,
KRT81, POLR2I, TECR, S100A2, REEP5, DMD, ADRB2, CHST15, AKR1B10, LGALS1, ITM2A, VAT1, ABHD5, ZNF24, JAK2, CNTN1, SLPI, RBBP4, WWTR1, SOX10, AQP1

Down-regulated or lower (245):
ABHD6, ACADVL, ACTN1, ADAM9, ADGRE5, AKR1C1, AKR1C2, AKT1, ALCAM, ALOX5, AMACR, AMOTL2, AMPD3, ANXA3, ASPN, ASS1, ATP2A3, AXL, BANP, BCAM, BGN, BTG1, C1QA, C1S, C3,
C7, CA11, CAMK1, CASP2, CCDC86, CCDC92, CCL2, CCN1, CCNB2, CD163, CD320, CD40, CD44, CD52, CD81, CDH6, CDK7, CDKN2A, CEMIP2, CFB, CFTR, CHN2, CLU, CNIH4, COL18A1,
COL4A2, COL4A5, COL6A2, COMP, COXFA4, CPVL, CXCL14, CYBB, CYFIP2, CYTIP, DEGS1, DST, DSTN, EGR1, EHD2, EIF5B, ELN, EMP3, ERBB3, ESR1, ETS2, EXT1, FASN, FBLN1, FBXW12,
FGFR1, FIS1, FOXF1, FOXF2, GABRE, GALNT2, GDF15, GOLGA8A, GOLT1B, GPNMB, GPR20, GREM1, HAUS3, HERC1, HOXB2, HSD17B6, IDO1, IFI30, IFITM1, IL7R, IRS1, IRS2, ITGB2, JCHAIN, JMJD6,
KCNK3, KIF5B, KLRB1, KRT18, KRT20, KRT8, LAMA5, LBH, LCK, LDHA, LEF1, LEPROTL1, LGALS2, LGALS3BP, LIMA1, LIPE, LITAF, LRIG1, LSM1, LSM5, LST1, LTB, LYZ, MEIS1, MFAP4,
MMP10, MMP9, MRPL13, MSANTD2, MT1E, MTCL1, MYO1D, MZB1, NAPA, NARS2, NAT1, NDUFB1, NEIL1, NELL2, NNMT, NVL, NXN, OPN3, OSBPL8, PAK1, PCF11, PDGFC, PDIA4, PEG10, PFDN4,
PGGHG, PHACTR2, PID1, PIEZO1, PIK3IP1, PIM2, PLA1A, PLA2G7, PLCB4, POU2AF1, PRDX2, PRKAR2B, PRKCI, PRKCQ, PSG5, PTMS, PTP4A3, PTPN3, PTPRC, PWWP3A, PXDC1, RAB38, RAMP1, RARRES2, REG1A,
RETREG1, REXO2, RGCC, RGS16, RNASE1, RRBP1, RUNX3, S100A4, SEL1L3, SELENOP, SELENOW, SERPINF1, SERPING1, SFTPD, SGK1, SIK1, SIRT3, SLC19A2, SLC1A1, SLC20A1, SLC30A1, SLC35D1, SLC39A8, SLC7A5, SLC7A8,
SLCO3A1, SMAD7, SMPDL3B, SOCS1, SOD2, SPON1, SPON2, SRGN, STK17A, SYBU, TAGLN, TENT4A, TFPI2, TGFB1, TGFB1I1, TGFBI, TGM2, TGOLN2, TIGAR, TIMM17A, TIMM17B, TIMP1, TIMP3, TLE2, TLE5,
TMEM70, TMPRSS3, TNFAIP8, TNFRSF21, TP53BP2, TRAF5, TRIB2, TSPAN12, TYROBP, UCP2, UGCG, UPK1B, UPK3B, WASHC4, WWP1, ZBTB18, ZBTB20, ZDHHC11, ZFHX3, ZYX

Gene set: Lisofylline
